Organism: Homo sapiens
Source: Harmonizome dataset LINCS L1000 CMAP CRISPR Knockout Consensus Signatures
Set type: gene perturbation
Association: gene-gene associations by differential expression of gene A following perturbation of gene B
Measurement: gene expression by L1000 assay

Increased expression (250):
TIMM22, FCGBP, F3, LSM5, RPS4Y1, FABP7, ABCA8, NETO2, EIF1AY, FABP1, PRKAR2B, AK4, NES, TSPAN7, LGALS13, SLC4A4, TNNT1, SNX10, S100A10, PADI2, GIMAP6, GPR65, RNASE1, MXRA7, MCAM,
GABRP, CX3CR1, OPHN1, HLA-DQA1, ANXA1, DMD, LYZ, GAP43, PCOLCE2, IKZF1, AOC1, CD59, POSTN, CLCA1, SELENOW, CA2, SAMSN1, EFEMP1, F2RL1, A2M, S1PR1, KLRB1, TFPI, CAV1, HTRA1,
LCP1, GGH, COL3A1, SPARCL1, DDX3Y, LGALS1, ARID4A, CNN3, MS4A12, ACTG2, NPY1R, DCXR, ANPEP, PCK1, KRT5, ADORA2B, ATP1A2, IGFBP2, BCHE, ARL6IP1, SYNM, ADH1C, RTN2, MYBPC1, RCBTB2,
ZNF395, S100B, FBXO11, IL17RB, GPM6A, FST, CXCL14, FAM162A, PNMA2, PBLD, LEFTY1, E2F2, SLC26A3, WWTR1, DCK, IGFBP1, FGFR3, NELL2, FOXG1, TMEM14A, ARHGEF6, AKAP7, TYROBP, UGT2A3, CRYBG1,
CCNA2, C1orf54, PKIA, PLGRKT, KDM5D, ADH1B, ZG16, TMT1A, PTPRZ1, C1QBP, S100A9, S100A8, CFI, ITM2A, GNLY, SYNGR3, TMSB15A, RLN1, LPAR6, CA4, MAOA, RNF128, ARHGDIB, SRI, PECR,
RGS4, PALMD, SDHAF3, CLCA4, RPA3, CLC, KCTD12, POLE2, ITIH2, LY6H, SLC2A4RG, GIMAP4, MCTP1, CRELD2, SUMO3, SNRNP25, CLDN8, CYTL1, GPR37, APOB, NIBAN1, NDRG2, DPYD, ATG5, SLN,
TUBA1A, CRABP1, CD93, NDFIP1, GFAP, TMEM38B, ADGRL4, PLS3, NIPSNAP2, SRPX, TFDP1, SLC37A4, MGST3, ANG, CFD, CPQ, HMGB2, LGALS4, PTPRN2, VWF, VTCN1, SIRT3, PID1, DOK5, CALR,
RNASE6, SRR, PLK1, ADAM9, CHRNA9, PIMREG, TCTN2, BBOX1, CD58, EPAS1, NR5A2, ACTA2, CEACAM7, OLFM4, AQP8, NDUFB6, SOX11, AMPD1, MYH2, DIRAS3, DEFA4, XCL1, HSD11B2, SLC25A15, MYBL1,
MANEA, LRRC17, LDB3, COXFA4, YWHAE, TEK, CES1, IL7R, SATB2, SERPINF1, RTN1, TCEAL1, PRDX2, SLC6A8, ALOX5AP, TUBB2A, LST1, GLUL, SCD, CHKB, CDO1, HINT1, MYOM2, GLO1, CEACAM8,
STAB1, SKP1, TAF9B, ITGA4, SNX7, SLC16A1, DHRS11, ABCG2, ACLY, AFP, TAL1, NELL1, MAD2L1, AHSG, MDFIC, COL1A2, BCL11B, SERPINA7, MAT2B, NUDT21, SMAGP, ADIPOQ, APOM, SUB1, ADK

Decreased expression (250):
MAP7, HSPA1A, QPCT, KRT7, SLC19A2, GCH1, BAZ2B, CXCL2, NEAT1, TGM2, IRS2, ZDHHC6, RRBP1, TIPARP, TNFRSF10B, CUX1, BASP1, LAMC2, GOLGA8A, TRAF5, SIK1, IFI27, CEMIP, CFB, UBR4,
DNAJC12, FOSB, PPP1R15A, ABHD4, CHGB, ZDHHC11, GREM1, ANKRD28, TNS3, KLC1, TFF1, CD55, GULP1, BTAF1, NOTCH2NLA, MED13, SOX4, TPD52L1, DDIT3, SCG5, PNN, TUG1, NOTCH2, TRAPPC3, ARID4B,
ATF7IP, DUSP5, CXCL1, DDX3X, SIK3, KMT5B, BIK, ZKSCAN1, S100P, GALNT7, CRISPLD2, MYO1E, TBC1D8, SETD5, COL16A1, MID1, AKAP8L, ITSN2, ALCAM, SPEN, MEIS1, SPINT2, TNFRSF21, INHBA, PHACTR2,
INPP4B, NKTR, CDKN1A, FNBP4, OSBPL10, AOPEP, SLPI, LRP4, TAP1, DST, EGFL6, MSLN, LUM, EDRF1, ZC3H12A, AKAP8, BTG2, GALNT3, MYRF, HSPH1, FCHO1, SLC38A1, ETS2, KRT18, GPNMB,
ZNF146, CTSA, NR4A2, VGLL4, ERBB3, MMP7, INPPL1, RFX5, MAP3K5, RRAGD, SASH1, PRKCZ, GOLGB1, BST2, CDR2L, IRS1, TXLNA, LEF1, SERINC5, CTBP2, PRRC2C, ANKRD10, NPC1, EGR1, MAPKAPK2,
PDZRN3, NR4A1, EIF4G3, KYNU, STIP1, KLHL24, SRRM2, TSPYL2, EHD3, XPC, DUSP2, ZMYM2, ZHX2, ALG13, MYO10, ARHGEF3, GALNT14, POU2AF1, TNFAIP2, KLK6, ADCY9, NUMA1, MX1, SULT1C2, MED13L,
MYO1D, CCS, PPFIA1, PLXNC1, TPP1, AGR2, DNAJB1, RELB, CST1, DMTF1, ZNF638, ZC3H11A, UPF2, ZFC3H1, CDC34, JMJD1C, HSPA4L, KDELR3, GOLGA4, RHOB, LAMB3, MYO6, NAGK, ZNF185, ADAMTS1,
NPAS2, PILRB, MAVS, LMCD1, KMT2A, SLC30A1, MCM2, MLPH, SERTAD2, KIF2C, CXCL13, IL1R1, TAF1D, NPIPB3, MYO5C, SLTM, GAB2, LTBR, KDM6A, HIVEP2, DCN, PERP, LOC105375355, AFF1, AGO3,
SUSD6, HNRNPA1, YBX3, TARS1, PHIP, UBA1, PDGFRL, DNAJB2, HELZ, EPCAM, EPHA2, ZCCHC14, ZRSR2, HERC1, TCIM, CDIPT, SECISBP2L, IRF9, IER3, COL9A2, COPA, NT5C2, TTC17, MAGED1, BTF3P11,
GPC4, RNF167, USP9X, U2AF2, CEL, C3orf52, COL7A1, DNAJA3, BICC1, MN1, WIPI1, DRAM1, MTCL1, FUT8, TSC22D1, POLDIP2, DUSP10, PITRM1, PIM2, IL6, ENTPD4, ASNS, SNRNP70, RUBCN, PAEP

Gene set: ADAM8
ADAM metallopeptidase domain 8. This gene encodes a member of the ADAM (a disintegrin and metalloprotease domain) family. Members of this family are membrane-anchored proteins structurally related to snake venom disintegrins, and have been implicated in a variety of biological processes involving cell-cell and cell-matrix interactions, including fertilization, muscle development, and neurogenesis. The protein encoded by this gene may be involved in cell adhesion during neurodegeneration, and it is thought to be a target for allergic respiratory diseases, including asthma. Alternative splicing results in multiple transcript variants. [provided by RefSeq, Aug 2009] (NCBI Entrez Gene Database, 101)
Link: https://ncbi.nlm.nih.gov/gene/101
